Gene set: Nf45 Nf90 Nf110 Esc GSE95145 1
Species: Mus musculus
Database: Enrichr library RNAseq Automatic GEO Signatures Mouse
Study: GSE95145
Set type: genes differentially expressed between conditions of a GEO RNA-seq study

Up-regulated or higher (250):
Selenoi, Zcwpw1, Mtus2, 1500009L16Rik, Atosa, BB287469, Txnrd2, Rex2, Ak1, Gm21033, Zscan4d, Gm2855, Zfp352, Gpa33, Col18a1, Hapln3, Zfp41, Rev1, Fbl-ps2, Zfp993, Tnfrsf22, Zmat3, Map7d3, Plod2, Usp17la,
4930522L14Rik, Fam90a1a, Adam8, Abcg1, Krt19, Dhx16, Tmem92, Cacna1h, Calcoco1, Gpc3, Eif4a3l2, Gm13043, Tspyl1, Gm11543, Zfp988, Eif1ad19, Dnai1, Vwa5a, Scarb2, Pramel31, Gm7972, Tnfrsf19, GM11237, Lpin1, Eif1ad7,
Gm9343, Aldh1a3, Fbxl20, Eif1ad6, Gm8711, Klhl8, Klk1, Gm5931, Pramel43, Meioc, Actg1, Eif1ad16, Cdc5lrt5, Mrpl23-ps1, Bin1, Trp73, Dll1, Usp17le, Dock6, Alyreffm5, Dnajb6, Pramel19, Cdc5lrt8, Serpine2, Mcc,
Hnrnph3, Mcl1, Jag1, Alox5ap, Rgs9, Eif1ad3, Pla2g1b, Gm14444, Rbm38, Pmm1, Nat8f2, Wipf3, Or1e1c, Marchf10, Zfp353-ps, Zfp365, Spopfm3, MARC2, Myef2, Map3k15, Gm15093, Gm14401, Ptp4a3, Ctsd, Stc1,
Casp14, Psrc1, Kctd12b, Usp17ld, Ddit4l, Them5, Cyyr1, Iqcg, Ctc1, Zfp951, Pkd1l2, Zscan4f, Usp17lc, Zfp981, Fam216a, Cd81, Mbd1, Slc19a2, Msantd5f8, Ptbp2, BC080695, Sytl1, Cpt1c, Tcfl5, Spats2l,
Mup6, Magec2, Gm5699, Pdcd4, Cd109, Zfyve1, Kcnf1, Tdrd12, Atp2b4, Slc67a1, Alyreffm4, Pierce1, Naalad2, Hmgb1l, Pramel16, Zfp600, Gm21035, Btg2, Stat4, Mab21l3, Mael, C1s1, Gm13106, Zfr, Eif1ad8,
Rnf169, Phlda2, Gm13040, Cdkn1c, Foxo3, Dglucy, Gprc5b, Zfp986, AC125149.3, Cds1, Plxdc2, Obox4-ps14, Gm5157, Zfp229, Ephx1, Igdcc4, Obox4-ps28, Cdc5lrt6, Pgcka1, Tdpoz4, Ascl2, Cxcl12, Gm6902, Pgap6, Ptpn14,
Clip3, Tcstv3, Gm5542, Eif1ad4, Zscan4a, Blnk, Slc5a11, Klhl10, Eif4a2, BC147527, Ass1, Map3k9, Eeig1, Ooep, Mfge8, Ifitm1, Wdr35, Msantd5f1, Obox4-ps15, Afg1l, Gm21037, Cass4, Lef1, Gm15280, Gria3,
Plk2, Pramel46, Gm7957, 2410024N13Rik, Slc4a8, Tfdp2, Mttp, Ramp3, Kdm4b, AC133095.2, Zfp985, Eif1ad15, Obox4-ps16, Neurod1, Wdr20rt, Alyreffm8, Zscan4c, Cxcl11, Gm4971, Adamtsl4, Mcf2, Tmem72, Aass, Trpc2, Ccng1,
Ndrg1, Galnt6, Spint1, Gm43225, Prps2, Bloc1s2, Gm12183, Ripk4, Tnfaip6, Upp1, Perp, Smtnl2, Bnip3, Eif1ad5, Acot1, Arln, Tcstv2c, Pfkm, Rbm47, Mcam, Gulo, Abcg3, Mgmt, Klhl7, Pmaip1

Down-regulated or lower (250):
Herc4, Pnma5, Nsd3, Ogfod1, Rab6b, Gars1, Fam111a, Mcoln1, Tent4b, Upf1, Xlr5b, Cbx3, Grtp1, Gatad2a, Serbp1, Tia1, Cnot7, Zfp746, C1galt1, Abhd8, Ddx19b, Dzip3, Itpk1, Fnip2, Pomk,
Phf14, Slc1a4, Mob1a, Rims2, Sugp2, Ddx50, Peg3, Zfp185, Acsl1, Brpf1, Rnf213, Mvb12a, Snd1, Rbm28, Oga, Gnpat, Gpr19, Vac14, Slc7a6os, Gtf2a1, Alms1, Socs2, E2f8, Erbb3, Sos2,
Cabp4, Nfatc3, Ap1m1, Pard3, Cnot1, Gcfc2, Fkbp8, Igf2bp3, Nup93, Eri1, Rbsn, Orc6, Slc3a2, Tubgcp3, Dhodh, Tpm4, Gabbr1, Snx25, Atp6v1b2, Myo5a, Slc25a30, Mitf, Recql, Pcmt1, Itpripl2,
Pdia4, Itsn2, Slc25a15, Sgk1, Smyd5, Gsr, Usp38, Kdelr3, Dcaf12l1, Dipk2a, Lrp6, Mrps25, Kras, Mthfd2, Gm7336, Cul1, Trnt1, Usp39, Wdr83os, Nek1, Aars1, Isy1, E2f4, Atp6v1e1, Slc23a2,
Dennd11, Aldh18a1, Adgra3, Arl6ip5, Sh3tc1, Pole4, Zc3h18, Calr, Wbp11, Sanbr, Hoxb9, Txnrd3, Tango6, Caprin2, Arglu1, Gipc1, Acacb, Naf1, Rad23a, Ide, Gpat4, Lemd1, Tead4, Gpt2, Erlin2,
Pcm1, Slc38a7, Chmp3, Tuba4a, Pals2, Ndufaf5, Slc16a1, Rfwd3, Cpe, Igsf23, Itpr3, Urb2, Ciapin1, Lpcat3, Slc7a1, Atp6v0e2, Atp6v0d1, Gm7488, Ppp4r1, Rab8a, Ap1g1, Fgfr1op2, Pdp2, Washc2, Maoa,
Mdfic, Mcm2, Macroh2a1, Cbfb, Kbtbd8, Gm6483, Herpud1, Frmd4b, Arl8b, Aak1, C2cd5, Creld1, Rybp, Xlr5a, Smarcad1, Gpnmb, Nr2f6, Cux1, Btaf1, Copg2, Chchd3, Ifi30, Fam107b, Emp1, Polr1a,
Brk1, Fmnl1, Abhd13, Vps35, Def8, Lamp1, Tatdn2, Gm12033, Haus8, Pot1a, Slc37a3, AI854703, Tnpo3, Afg3l1, Ptms, Gpr137b, Nsd2, Nip7, Nup205, Setd5, Tmem125, Slc7a6, Dusp11, Edem1, Arhgef7,
Erc1, Nkain1, Syce2, Bid, Dhx9, Slc2a3, Oxct1, Luc7l2, Ints13, Hmox1, Tcte2, Chd9, Tcf25, Sec61a1, Raf1, Phf11d, Rabggtb, Amfr, Bms1, Cnot12, Tubb3, 0610030E20Rik, Slc6a6, Strap, Itgb1,
Nae1, Nectin1, Fsaf1, Heatr3, Fam135a, Kat6a, Ilf2, Ccdc174, Mios, Atn1, Hdhd5, Bcl2l13, Prdx2, Pitrm1, Ppp1r9a, M6pr, Etv4, Slc7a5, Champ1, Rpn1, Capn2, Plagl1, Gm21811, Aqp3, Csnk2a2
